Organism: Homo sapiens
Source: Harmonizome dataset LINCS L1000 CMAP Signatures of Differentially Expressed Genes for Small Molecules
Set type: small molecule perturbation
Association: gene-small molecule associations by differential expression of gene following small molecule perturbation
Measurement: gene expression by L1000 assay

Increased expression (104):
TSC22D3, ASNS, CNTNAP2, TNNT1, SLC7A11, SCGB1D2, DENND1B, MT1F, PIR, TRIB3, PTPRO, HBP1, SHB, AKR1C2, POSTN, SLC5A3, EIF5, DNAJB2, GJA1, MT1M, HSPA6, RNASE1, WARS1, CASP7, LGALS8,
DUSP1, TDP2, GULP1, AKR1C1, ST13, LOXL2, EPAS1, GABARAPL1, DNAJB9, PSAP, TESK1, IL1R2, SIX1, PPP1R15A, GDF15, TGFBI, MT1E, SEZ6L2, HSPH1, BAG3, COL18A1, VWF, OSER1, ITGB1, SQSTM1,
PMAIP1, FAM13A, SAT1, PCK2, ITM2C, RPS6KA2, ATF3, IL1R1, MBOAT7, HSPA1A, PSAT1, H1-2, SLC7A8, PLIN2, EGLN3, G6PD, GRB7, TXNRD1, SERPINH1, P4HA2, DDIT4, CDC50B, NQO1, JUN, SYNJ2,
LAMP3, 1060P11.3, TACSTD2, ME1, SCNN1A, EPCAM, AKR1C3, GADD45A, SLC3A2, CD99, RGCC, HMOX1, CHI3L1, PXN, NR1H2, RGS1, FTH1, COL5A2, GCLM, SHC1, DDIT3, HSPA2, FXR1, SCGB2A1, FN1,
QPCT, RGS2, CLEC2B, MT1G

Decreased expression (74):
ABAT, ABCE1, AHSG, APOA2, APOD, CCDC85B, CD44, CNPY2, CTSG, CX3CR1, DPH2, DUSP6, DUSP7, EIF4A1, F12, FAM162A, FAM216A, GALE, GAS1, GLS, GNL3, GOLGA8A, GPD1L, GPM6A, ID4,
IFRD2, IGHM, IKBKE, IKZF1, IMPDH2, KIF5C, KLF10, LEPR, LGALS3BP, LTBP1, MGST2, MXRA7, MYB, MYC, NFIB, NIP7, NOLC1, NOP16, NPY, NREP, PEG3, PI3, PLAC8, PLAGL1, PNP,
POLR2L, PRKCD, PRR7, RFX5, RNASE2, RPL37A, S100A7, S100A9, SERPINE2, SFRP1, SOX11, SPINK2, SRPX, TFF1, TIMM8B, TNFSF13, TOX3, TSEN2, TSPAN4, VIM, VNN1, WASF3, YBX1, ZNF185

Gene list: BRD-K61033289_15-Deoxy-?12,14-prostaglandin J2_SKM1_6.0_h_10.0_um
